Gene list: Verteporfin_A-172
Species: Homo sapiens
Database: Harmonizome dataset Tahoe Therapeutics Tahoe 100M Perturbation Atlas
Description: Verteporfin perturbation in A-172 cell line (Tahoe Therapeutics)
Set type: drug perturbation
Association: gene-drug perturbation associations by differential expression of gene following drug perturbation
Measurement: gene expression by RNA-seq

Increased expression (100):
PODXL, FBXL7, SQSTM1, LOX, LOC112694756, KCNMA1, STC1, PLAT, HIP1, MYADM, CD99, LMNA, TPM3, LDHA, GAPDH, SERPINE1, SRRM2, SDC4, SLC5A3, FTH1, RACK1, WDFY1, FLNA, CEP350, CHD9,
NAV2, MYO9A, LRCH3, HERC4, RPS3, NDRG1, DPYSL2, SEPTIN9, C1D, SVIL, MDM2, EIF1, CTNNA1, S100A4, RPS8, SFTPA2, RHOBTB3, PDXK, OPTN, SIPA1L3, ANXA4, AVL9, NFE2L1, AHNAK2, RC3H1,
HLA-E, HNRNPA1, ARL6IP1, EEF2, DLGAP4, TAOK1, SHB, TAPBP, ABTB3, RPS2, MYH9, GLIS3, MTR, LUC7L3, SOD1, KLF7, MEF2D, EFCAB14, YWHAG, HMGB2, ARRDC3, EEF1A1, FSD1L, CALD1, FADS2,
CLU, PLAUR, TAF15, HIVEP1, GSPT1, RAB14, PPIG, SPIRE1, ARIH1, BHLHE40, RPS6KA2, IQGAP1, AKAP9, MNT, ANXA2, RAB10, PDGFB, FAM114A1, HLA-B, APP, SNRNP200, ZC3HAV1, SOX9, C2CD2, RALA

Decreased expression (100):
- ABCA1 (ATP binding cassette subfamily A member 1)
- AHNAK (AHNAK nucleoprotein)
- TRIO (trio Rho guanine nucleotide exchange factor)
- SPARC (secreted protein acidic and cysteine rich)
- DLG1 (discs large MAGUK scaffold protein 1)
- MEIS2 (Meis homeobox 2)
- PLOD2 (procollagen-lysine,2-oxoglutarate 5-dioxygenase 2)
- ZFP36L1 (ZFP36 like 1 zinc finger CCCH-type)
- HSPA5 (heat shock protein family A (Hsp70) member 5)
- FNDC3B (fibronectin type III domain containing 3B)
- PDE4D (phosphodiesterase 4D)
- SAMD9 (sterile alpha motif domain containing 9)
- DCLK2 (doublecortin like kinase 2)
- COL8A1 (collagen type VIII alpha 1 chain)
- DIRAS3 (DIRAS family GTPase 3)
- AKAP12 (A-kinase anchoring protein 12)
- ELL2 (elongation factor for RNA polymerase II 2)
- MAP1B (microtubule associated protein 1B)
- RUNX1 (RUNX family transcription factor 1)
- CDH13 (cadherin 13)
- PDIA3 (protein disulfide isomerase family A member 3)
- TEAD1 (TEA domain transcription factor 1)
- PTK2 (protein tyrosine kinase 2)
- NAV1 (neuron navigator 1)
- FBN1 (fibrillin 1)
- HSP90B1 (heat shock protein 90 beta family member 1)
- MSI2 (musashi RNA binding protein 2)
- FN1 (fibronectin 1)
- GARS1 (glycyl-tRNA synthetase 1)
- FLNB (filamin B)
- RTN4 (reticulon 4)
- DST (dystonin)
- SETD5 (SET domain containing 5)
- FSTL1 (follistatin like 1)
- MMP12 (matrix metallopeptidase 12)
- NT5C2 (5'-nucleotidase, cytosolic II)
- GBE1 (1,4-alpha-glucan branching enzyme 1)
- IFIT3 (interferon induced protein with tetratricopeptide repeats 3)
- CANX (calnexin)
- CACNA2D3 (calcium voltage-gated channel auxiliary subunit alpha2delta 3)
- MT2A (metallothionein 2A)
- KCNQ5 (potassium voltage-gated channel subfamily Q member 5)
- NR3C1 (nuclear receptor subfamily 3 group C member 1)
- SOD2 (superoxide dismutase 2)
- SPATS2L (spermatogenesis associated serine rich 2 like)
- RICTOR (RPTOR independent companion of MTOR complex 2)
- CDK6 (cyclin dependent kinase 6)
- MBNL1 (muscleblind like splicing regulator 1)
- ERO1A (endoplasmic reticulum oxidoreductase 1 alpha)
- STAT1 (signal transducer and activator of transcription 1)
- FNDC3A (fibronectin type III domain containing 3A)
- FBXO11 (F-box protein 11)
- CSTB (cystatin B)
- IFI16 (interferon gamma inducible protein 16)
- ZNF292 (zinc finger protein 292)
- COL5A1 (collagen type V alpha 1 chain)
- IFI6 (interferon alpha inducible protein 6)
- GNB4 (G protein subunit beta 4)
- BIRC6 (baculoviral IAP repeat containing 6)
- NIPBL (NIPBL cohesin loading factor)
- SUCNR1 (succinate receptor 1)
- GNGT1 (G protein subunit gamma transducin 1)
- ADAM9 (ADAM metallopeptidase domain 9)
- ANKRD11 (ankyrin repeat domain 11)
- XPO1 (exportin 1)
- ZMYND8 (zinc finger MYND-type containing 8)
- CUX1 (cut like homeobox 1)
- ATP1B1 (ATPase Na+/K+ transporting subunit beta 1)
- MX2 (MX dynamin like GTPase 2)
- PICALM (phosphatidylinositol binding clathrin assembly protein)
- AFF4 (ALF transcription elongation factor 4)
- ANKRD10 (ankyrin repeat domain 10)
- RAI1 (retinoic acid induced 1)
- USP9X (ubiquitin specific peptidase 9 X-linked)
- ABI3BP (ABI family member 3 binding protein)
- SERPINE2 (serpin family E member 2)
- MAP4K5 (mitogen-activated protein kinase kinase kinase kinase 5)
- UAP1 (UDP-N-acetylglucosamine pyrophosphorylase 1)
- UBR3 (ubiquitin protein ligase E3 component n-recognin 3)
- IMMP2L (inner mitochondrial membrane peptidase subunit 2)
- YWHAB (tyrosine 3-monooxygenase/tryptophan 5-monooxygenase activation protein beta)
- ITGA5 (integrin subunit alpha 5)
- FAM13A (family with sequence similarity 13 member A)
- GPBP1 (GC-rich promoter binding protein 1)
- RAD51B (RAD51 paralog B)
- ZFR (zinc finger RNA binding protein)
- VIM (vimentin)
- SBF2 (SET binding factor 2)
- KMT2C (lysine methyltransferase 2C)
- FAM107B (family with sequence similarity 107 member B)
- MYOF (myoferlin)
- GNB1 (G protein subunit beta 1)
- FMNL2 (formin like 2)
- MAP3K2 (mitogen-activated protein kinase kinase kinase 2)
- TMEM123 (transmembrane protein 123)
- CDH2 (cadherin 2)
- IER3 (immediate early response 3)
- PRSS23 (serine protease 23)
- HSP90AA1 (heat shock protein 90 alpha family class A member 1)
- CD47 (CD47 molecule)
